Organism: Homo sapiens
Source: Enrichr library LINCS L1000 Chem Pert
Set type: genes differentially expressed after treatment with a drug or compound
Resource: https://clue.io/

Up-regulated or higher (80):
CDK4, CCNA2, ACTG1, HNRNPDL, CCL25, CDK6, CYSLTR2, GHR, SYNRG, PPAN, DLGAP4, CLCN7, DICER1, ATXN10, DNAJC9, PSIP1, ZNF512B, STK10, CHIC2, CHRDL1, COL1A1, DERA, MYL9, CACYBP, PTGES,
NAXD, ITGA2B, FAIM, ANKRD17, ARID1A, INPP5D, EP400, CNPY2, CLPX, CSF1, KDM4B, CBFA2T2, BATF, NR0B1, ADAM20, CNMD, BIK, NR0B2, NTRK2, NQO2, BDH2, AKR1C2, DTNB, ATP6V0B, CACNA1D,
DSG2, SH3BP5, HCRT, SMC1A, DLGAP1, ATP5F1D, CDK2, CORIN, RUSF1, ALOX5AP, NRG1, TGFB2, PDHX, CDC25B, CHEK1, EEF1E1, HSPG2, DAG1, CAPN1, TRAPPC3, CAPN7, GMNN, EMC7, B9D2, AQP1,
INVS, RPL39L, GUCY1B2, ARL2BP, SYK

Down-regulated or lower (59):
ALOX12P2 PNLIPRP2 BTBD7 CSGALNACT2 ST3GAL6 AURKA ADCY9 SHC1 CIB2 NR2E1 AGPAT5 CRYGB ARSD CDC16 NR2F6 CD7 LAPTM4A CALM1 HAUS7 PMP22 ARNT CCKBR BTF3 ADAM17 ATP5MG
NPRL3 HFE CLSTN1 APOOL NOP14-AS1 NR2C2 ALDH7A1 ADAM3A BAHD1 CAPNS1 ITGB3 NUP133 MAPKBP1 ADGRB1 JMJD7 HADHA PLA2G15 MYDGF IGHM FAM234B NPBWR2 OR10J1 POP4 RALB CD164
DUSP4 RARB FLAD1 ERC2-IT1 PTPN6 CAPRIN1 C6orf62 PMPCA CALM3

Set: CPC013 ASC 24H-s1057-10.0
